Silenced gene: PAQR8
Species: Homo sapiens
Database: CM4AI KOLF21J CRISPRi Gene Perturbation Atlas, Harmonizome

Up-regulated genes (232):
ERVFRD-1, TNFRSF14, HMBOX1, GRIN2C, HABP2, MYOM3, ZEB2, SULT1A4, TF, LDHC, MARCHF10, RGL4, ITK, SERPINA6, SLCO1C1, PITX3, SLC38A9, ZNF614, HLX, C1orf202, C7orf33, GBA3, CDPF1, PHB1, NEGR1,
CRB1, ARTN, NMBR, SUPT20HL1, ETV2, OXGR1, ECM1, GPX6, CCDC177, KIF4B, SPATS1, KCNE4, MYBPHL, TRPM8, SPRTN, LRRC36, POU4F3, ITGAD, KLF10, CSTA, CDHR4, UCN, TG, CFAP97, MIP,
FOXA2, PDK4, STYK1, RASSF5, HCN4, BLZF1, FBXO48, POU3F4, CSNK1G1, GPI, MIA3, FAS, UPK3BL2, GPR151, ADCY2, TNFSF10, TMC3, LSP1, MAGEB3, IL5RA, PRKCA, ACKR3, SLC22A16, C11orf96, C8orf48,
AKR7A3, SRL, TTC29, TRPC5OS, TOMM5, PEX5L, LCN1, CDX4, PARP4, SCT, CABCOCO1, HTRA4, TBC1D10C, AQP6, MAGI3, KCNAB3, TBC1D26, TMEFF2, SEC61B, MUC16, TAS2R1, EPX, ROBO4, MRPS28, POMT2,
CD69, AKR1C8, SPI1, GSDMA, CDKL3, NOTCH2NLA, EXOC1L, SERPINE3, TLL1, CCNI2, PPP4R4, BPTF, PROC, GSC, IHO1, MYO16, EFCAB9, EPHA8, RSAD2, PTPN23, VMO1, RSRC2, DYNC2H1, NAA11, TMEM68,
C8orf74, PRR22, C11orf91, KCNJ10, RPAP1, OR52N2, SLC2A7, MARCOL, BBX, SAG, PDE6A, GOLGA6L4, ZNF596, CLIP4, SOWAHB, SULT1A3, IBSP, LPAR5, NDUFS2, NRN1, P2RX2, RUNX3, KRT3, IGF2, CLCNKB,
EPCIP, AKR1B15, OSGIN2, LGALS4, ART4, ARSA, KIF4A, CIMIP4, SALL1, RUNDC1, MRAP, TBC1D21, LIME1, GK3, ATP8B4, FOXD4L5, FAM81B, NUTM1, BMP3, AKAP13, GSTT2B, LRRC24, JSRP1, ERVW-1, GYPB,
VWA3B, CLEC18B, INHBE, SLC6A3, COLEC10, HIGD1C, TM4SF1, UTS2R, GPR75, MTTP, ATP8B3, MR1, GALR2, CCR3, ARAP1, CRYBA1, WASL, SAA1, CTRB1, SPINK14, FAM228A, POLR1E, LAMA5, DYM, GLT1D1,
CRIPTO3, A3GALT2, SENP3, TPPP3, TOPAZ1, ANKRD33, FCRLB, GALNT5, TRIL, TGM2, NTN5, PAX6, ANGPTL3, RNF17, NPAP1, ACTL10, KCNE2, GOLGA8H, EXOC1, CHD5, DOK7, VNN1, THSD1, PRR20G, IST1,
NECTIN3, TRPA1, RXFP3, ARSF, GTF2IRD2B, ZNF254, LRRC74A
